# 3hr omeprazole

Organism: Rattus norvegicus
Source: Enrichr library TG GATES 2020
Set type: genes differentially expressed in rat or human cells and tissues after a compound
Resource: https://toxico.nibiohn.go.jp/english/

Genes (185):
Abcb9, Abhd3, Abhd5, Ackr3, Adora2b, Aebp2, Ajuba, Ak4, Akr1d1, Akr7a3, Alas1, ALDR5, Alkbh1, Amigo3, Por, Arhgap32, Atf4, Atosa, B3gnt2, B4galt6, Bcar3, Bcl2l11, Bmp4, Btg2, Ca2,
Cdh17, Cebpb, Cebpz, Cenpw, Cga, Chac1, Chd7, Coq10b, Cpne8, Csnk2a2, Cyfip2, Cyp17a1, Cyp1a1, Cyp1a2, Dcun1d2, Dimt1, Dyrk2, Edc3, Efna1, Ets2, Evi2b, Fahd1, Fbxo30, Fbxo5, Fitm2,
Gadd45a, Gadd45b, Gck, Gclm, Gcnt2, Gdf15, Gimap4, Gjb2, Gmppb, Gnl3, Hes1, Hmgcr, Hmgcs1, Hmox1, Htatip2, Id2, Id4, Ier3, Il1r1, Il4r, Il6r, Inhba, Irx1, Jmjd1c, Kctd5,
Klf10, L3mbtl3, Larp4b, Lgals2, Lhfpl2, LOC100910424, LOC100912031, LOC100912602, LOC102555400, Lpin1, Lpl, Mafg, Mafk, Map4k3, Mdm2, Med7, Meis1, Mest, Micu2, Mid1ip1, Mme, Msmo1, Mt2, Mvk, Mybl1,
Mylip, Myorg, Nfe2l2, Nfkbiz, Nim1k, Np4, Nqo1, Nt5e, Nudcd2, Onecut2, Otud1, Pabpc1l2a, Pak1ip1, Pals2, Pard3, Pcf11, Pclaf, Pdk4, Pdp2, Pdxkl1, Pla2g12a, Pla2g4a, Plcxd2, Plxna2, Pold3,
Ppan, Ppara, Ppat, Ppcs, Pprc1, Prxl2c, Ptprs, Rab22a, Rab30, Rapgef4, Rassf8, Rbl1, Rbm47, Rbms1, Rell1, Rnf113a2, Rprm, Rps24, Rrs1, Rsbn1, Rtn4rl1, S1pr1, Sash1, Selenbp1, Sgk1,
Sigmar1, Slbp, Slc10a2, Slc16a6, Slc1a4, Slc20a1, Slc34a2, Sox17, Srxn1, St8sia1, Stard5, Tada1, Tbc1d8, Tceal1, Tef, Tent5a, Tifa, Tiparp, Tnrc6a, Tpm3, Trib3, Tsc22d1, Tsku, Txnrd1, Vcpip1,
Wdfy1, Wipi1, Wwc2, Xiap, Zbtb20, Zfand2a, Zfand5, Zfp639, Zfp697, Zfpm1
